Canagliflozin_CHP-212
Homo sapiens, Harmonizome dataset Tahoe Therapeutics Tahoe 100M Perturbation Atlas

Canagliflozin perturbation in CHP-212 cell line (Tahoe Therapeutics)

Set type: drug perturbation
Association: gene-drug perturbation associations by differential expression of gene following drug perturbation
Measurement: gene expression by RNA-seq

Increased expression (100):
DDX1, PTMA, LPIN1, ACSL3, PRRC2C, NAMPT, HSP90AA1, PABPC1, GOLGA4, HNRNPU, HNRNPA2B1, HSP90AB1, WAC, HIF1A, MEIS2, CD36, MAP1B, SMARCC1, MYO6, CLTC, DYRK1A, NUP58, SET, APP, HELZ,
NUCKS1, COL1A1, SPTBN1, SMCHD1, ENAH, UGCG, ADAM9, KMT2E, PSME4, DHX15, EEF2, NAP1L1, LAMC1, BCLAF1, PTEN, MKLN1, HNRNPH1, BIRC6, USP3, TPR, RPS6, EEF1A1, PPP2R5E, HNRNPH3, DHX9,
ACTR2, PRPF40A, PGK1, IGF2, KTN1, HNRNPA1, EIF3E, TENT5A, PDS5B, MAP3K1, SRRM2, NPM1, RPL7, SRSF1, GNG2, MLLT10, ARHGAP9, TOP2A, DDX5, FBXW7, DCAF7, XRN2, PTK2, AP3B1, CD46,
ZFHX3, HSPD1, ARRDC3, NBAS, CSDE1, CARD16, CBX3, MORF4L1, ADGRG6, DDX56, RPL23, GNA13, FNBP4, TXNL1, TBL1XR1, ANKRD17, TPST1, CEMIP, PIK3CA, RPL34, WRN, ARHGEF12, MAP4K5, NOP58, SLMAP

Decreased expression (100):
VCL, GAPDH, LINGO2, AKAP12, PTPRD, ZSWIM6, EXT1, HSP90B1, LSAMP, TRIB2, TLE4, TPM1, RBMS3, NRG1, GBE1, FNDC3A, RPTOR, SYT1, INTS6, MYO1E, ST6GALNAC3, CDH10, VMP1, MCL1, AGAP1,
TIMP2, AEBP2, CPED1, RAD51B, EGR1, P4HB, MAPK10, NPAS2, SLC16A3, BNIP3L, SMYD3, RNF150, PRKG1, MAML2, SLC6A6, ARF1, COL4A6, BCAS3, ACTN1, HSPA5, CTNND1, THBS1, LGR5, ASH1L, RAB7A,
NDRG1, NREP, STK38L, IGFBP3, ROBO2, BICD1, UBAP2, FERMT2, ERRFI1, TIMP3, KLF7, FLT1, ANTXR1, PRKCA, MDGA2, LARGE1, NFKBIZ, RGS4, WDR1, KCTD16, TUFT1, ZC3H11A, PFKFB4, PCDH10, PCBP3,
SLC2A3, ATRNL1, UBR5, IER3, GSE1, ADGRB3, GPC5, MBD5, CUX1, EPAS1, PPP1R10, ARHGAP32, TANC2, TBCA, SCFD1, NBEA, FOS, LGALS1, EGFR, CORIN, CEP112, RIGI, FMN1, KDM4C, FAM107B
